Gene set: IGFBP4
Species: Homo sapiens
Database: Harmonizome dataset LINCS L1000 CMAP CRISPR Knockout Consensus Signatures
Description: insulin-like growth factor binding protein 4. This gene is a member of the insulin-like growth factor binding protein (IGFBP) family and encodes a protein with an IGFBP domain and a thyroglobulin type-I domain. The protein binds both insulin-like growth factors (IGFs) I and II and circulates in the plasma in both glycosylated and non-glycosylated forms. Binding of this protein prolongs the half-life of the IGFs and alters their interaction with cell surface receptors. [provided by RefSeq, Jul 2008] (NCBI Entrez Gene Database, 3487)
Link: https://ncbi.nlm.nih.gov/gene/3487
Set type: gene perturbation
Association: gene-gene associations by differential expression of gene A following perturbation of gene B
Measurement: gene expression by L1000 assay

Increased expression (250):
TFF1, ALDH1A1, AKR1C3, LSM5, OLFM4, GOLGA8A, COL14A1, ADIRF, WASHC4, REG1A, RGS5, NID1, DEFA5, ENPP2, TGM2, AMDHD2, GREM1, SORBS1, TBX3, POU2AF1, DES, REG3A, HS2ST1, GUSB, AKAP8,
ANPEP, RPS6KA2, FKBP11, EPS8, ELAPOR1, HHEX, MMP3, COL15A1, DDAH1, VAMP1, TM4SF4, ACADVL, IRS2, GNG11, MT1G, CD40, PLVAP, DCHS1, MYH11, EPCAM, CNN1, FHL1, DNAJA3, PLPP3, ARNT2,
MT1M, CYRIA, CXCL9, TGFBR2, RABEP2, PLXND1, HIP1R, SPINK1, RBPMS, MMP12, MT1H, AZGP1, GNA11, ABCC1, FABP4, TFPI, A2M, INSR, NHS, MME, SLC39A14, TMEM176B, MT1F, ARG2, LAMP1,
HSD17B6, MYO5C, GRK5, HEPH, CD320, PAX5, FADS3, CX3CL1, FAM193A, NT5E, GREM2, ZCCHC14, CRYBG1, TSPYL5, DMTF1, ADGRL4, PDE2A, DEFA6, NASP, KANK2, ZFP36L2, MTUS1, HSPG2, SMC1A, SYNE2,
UPF3A, PNISR, REG1B, RFC5, FBLN1, SETD2, HGD, PILRB, CHRDL1, MPDZ, SYNM, SLC7A1, ARFGEF2, PLXNA1, FGF13, KRT8, COL6A2, NDC80, PDE8B, PCSK5, COL4A2, KCNAB1, GABRE, BMP4, ECPAS,
TNS1, LUM, PLN, NFIB, ADRA2A, SLC7A5, IRS1, AKT1, PDXDC1, ZHX2, TNS3, PAN2, GPX2, AKR1C1, PIEZO1, UPF3B, PTCH1, ZEB1, PLTP, CDC34, SLC12A7, AOC3, RAB11FIP2, XIC, HERC2,
LRP4, DNMT1, PLOD2, CES1, GBP2, PRR15L, SPOCK1, ZCCHC24, PTBP1, CDH5, ESPL1, KANK1, SLC5A6, SPTBN1, MAOA, MT2A, TGFB1I1, ALDOB, PDK4, PLXNB1, ICE1, DRAM1, CLIC2, CEBPB, ETS2,
PLA2G2A, IGF1, PKD1P1, FANCI, PACSIN3, ADCY9, PSMD4, MCM2, ITSN2, KDM6A, NCOA6, ECT2, GTF3C1, MT1HL1, LPAR2, TSPAN8, GOLGA8H, MARF1, PLSCR3, SERPING1, SS18L1, JAK1, FCGRT, CD93, HSPH1,
CFD, HOOK2, PSCA, NKG7, RUNX1T1, SFRP1, PRRC2C, SRRM2, ELK3, RRBP1, DGKD, MARCHF8, NPIPA1, GBA1LP, VPS13C, SLCO4A1, PNKP, MKI67, OFD1, ARHGEF7, FBLN2, SEMA6A, SYNE3, WDR19, FGFR2,
ACTB, LPIN2, BCAP31, CD79A, SH3BP4, SULT1A1, OSBPL10, CDIPT, KLK3, IRAK3, ADH1B, THPO, BACH2, TIMELESS, ARHGAP6, MMP11, SERPINA1, SAMD4A, GATA2, C1QB, CAPN6, UBR4, LMOD1, EPRS1, MKNK2

Decreased expression (250):
S100A9, S100A8, ALOX5AP, NFATC3, EIF1AY, GUSBP3, PTGS2, RPS4Y1, PECR, SLPI, IKBKE, TIMM22, NPIPB3, CD59, ZNF652, AQP3, KDM5D, CXCL8, ATP6V1D, H2BC5, FABP7, LCN2, LSP1, CSTA, SPON1,
BBOX1, NREP, FOLR1, GPM6A, SOWAHC, TNFSF10, HOXB2, S100A2, IFI6, CASP2, TREM1, THBS1, THBS2, TSPAN31, RCAN1, IL1RN, CLEC7A, LAPTM4B, TNNT1, ARID4A, RNASE6, SPRR1B, TUBB2A, LITAF, FAM107A,
KRT10, DDX3Y, ZIC1, YME1L1, KRT6A, NAV3, UBE2G2, SELENOP, ATP8B1, RDX, RNF125, RAB11FIP1, CLTB, LIF, ATF3, NUTF2, SELL, KRT19, ARG1, MAGT1, MAL, ENC1, FOSB, LCP1, AUTS2,
AAMDC, DEFB1, KRT1, CD1E, CD58, GPRC5A, KLF6, SSBP2, ATP6V1F, H2AC6, MUC16, GLTP, DOK5, TMEM45A, CD9, CYP4B1, CRISP3, TPM4, CYBB, AP1S1, RRAGA, SCEL, MMP8, TRMT2B, IFIT1,
ZNF264, CRYAB, ADAMTS1, SGCB, DDX11, CEACAM6, EREG, BTG3, PAK1, COG7, PRRG4, FOXC1, SGMS1, S100A12, TNFAIP3, RIT1, UPK1B, NIP7, MICAL2, LORICRIN, NSG1, IL10RB, CARMIL1, PPID, KLK7,
CCL20, GPR183, MCL1, PTHLH, NAMPT, PLAT, NPR3, FIS1, PHLDA2, F2RL1, BEX4, STUB1, PRKAR2B, OPN3, BEX1, RSL1D1, GRIA2, PKM, MEIS1, LRRC37A3, GSTO1, FKBP14, SSR1, ZNF394, GTF2H3,
COMMD3, CST6, S100A7, SERPINB2, CPA4, CD1A, ARPC1B, NEK7, CA12, LYPLA1, MRPL17, GLO1, RGS10, NVL, WT1, FAR2, CX3CR1, ZNF160, AFP, NPTX2, IL1A, ITGAM, SCD5, PHLDA1, CDH6,
OGFOD1, NRIP3, NR4A2, IL18, ECI2, YIPF5, KLK5, ZNF721, CD1B, ZNF665, FCN1, GAPDH, SCGB2A1, ENPP4, CD48, CNPY3, COPZ2, LYRM4, CLNS1A, MRPL52, SMYD3, IFI35, CRK, ISG20L2, SKAP1,
DEGS1, ZNF611, CTSD, FN1, H2BC12, SPINK5, SKAP2, DIP2A, AP1S2, AMPD3, EDEM3, SNAP25, ZNF44, AKIRIN1, CLDN8, LIMA1, LYPD1, PI3, DAZAP2, SSR3, BPHL, STYXL1, WDR41, CD84, TNFRSF12A,
ADGRE1, COLEC11, CYP1A1, GPX3, COA3, MSRB2, MRTO4, PUF60, MIR124-1HG, SNX10, SKP1, KRT2, LGALSL, OAS1, IFI44L, KLHDC8A, UGCG, IFNAR2, HAL, ARFIP2, SPOCK2, SLC26A2, RALA, TAGLN3, MAP2K6
